FAM98C
Homo sapiens, CM4AI KOLF21J CRISPRi Gene Perturbation Atlas, Harmonizome

Up-regulated genes (197):
ABHD14A, ADGRG7, ADRB1, AGTRAP, AHR, AKR1C2, ALDH3A1, ANP32A, API5, APOC1, APOH, ARMH2, ARMS2, ASB17, ASCL5, ATG4A, ATOH1, BHMT2, C6, C7, C9orf43, CATIP, CCDC116, CCDC190, CCDC42,
CD22, CD79A, CFAP107, CHD9, CHI3L2, CHRD, CIBAR2, CLEC17A, CLEC9A, COL11A1, CRB1, CRTAM, CSTF1, CYB561, DCAF8L2, DDX3X, DEFB1, DERPC, DPRX, DRC5, DYNLT4, EFCAB3, EGLN2, FAM90A1, FAT4,
FEZF2, FFAR1, FGB, FGFBP2, FOLR1, FOXD1, FOXG1, FRG2C, FRMD7, FSCN2, FYTTD1, GIMAP8, GJA3, GNE, GOLGA6L4, GOLGA8Q, GPR55, GPR83, GRIA2, GSC, HBZ, HCRTR2, HK3, HLA-G, HR,
HSPB1, HTR3C, IDO2, IGFBP1, IL16, IL21R, IL33, IL37, IL5RA, IMPG1, IRX6, JAML, KASH5, KCTD21, KIF4B, KNG1, LGALS2, LOC124900192, LOC124901449, LRRC24, MAGEA8, MB, MED1, MESD, METTL17,
MGAM2, MISP3, MORC1, MOSPD3, MS4A4A, MUC7, MYOG, NGB, NHLRC4, NIPAL3, NKD1, NPIPB8, NR0B1, NUPR1, OLIG3, OR51L1, OR52E4, OR56B1, OR5H14, OR7D4, ORM1, OTOL1, OTOP3, PATE2, PCDHA9,
PCDHGB3, PCDHGB5, PCF11, PDZD9, PIP5K1A, PITX2, PLVAP, PNMA8B, POTEI, PPEF1, PPM1G, PPTC7, PRMT1, PRSS12, PTGDR2, PTPRH, RABGGTB, RBPMS2, RDH11, REG1A, RGS21, RHCG, RNASE6, RNASE9, RRM2B,
RSPH10B2, RSPO3, S100A14, SCIN, SCPPPQ1, SEMA4D, SIGLEC16, SIGLECL1, SLC25A41, SLC28A3, SLC6A7, SLX1B, SMIM42, SMPD2, SOX1, SPMAP2L, SPRR1B, STOML3, STOX1, TAS2R50, TBC1D3I, TBC1D8, TCP11X2, TDRD10, TEP1,
TG, THPO, TIGIT, TLCD3A, TMEM45B, TNFRSF6B, TRAF7, TRAPPC2B, TRIM60, TSPOAP1, TTLL8, TXNRD2, UGT1A7, URAD, VCX3B, VPS35L, WDR44, ZNF132, ZNF512, ZNF654, ZNF726, ZNF831
